LJP007 A375 24H-TPCA-1-3.33
Homo sapiens, Enrichr library LINCS L1000 Chem Pert

Set type: genes differentially expressed after treatment with a drug or compound
Resource: https://clue.io/

Up-regulated or higher (61):
ABLIM1, ARHGEF2, ASNS, ASS1, BPHL, C6orf62, CAPG, CBS, CD38, CD55, CEBPB, CEBPG, CHAC1, CHIC2, CLGN, CSRP1, CTH, CXCL11, CXCL9, DENND1B, DUSP1, FGL2, FIS1, GAL, GARS1,
GATA3, GBP1, GLRX, HMOX1, HOPX, IFRD1, ISG20, ITGA4, KRT19, LPAR1, MFAP5, MNDA, MTHFD2, MXRA5, NELL2, PCK2, PHGDH, PSAT1, PSMF1, PTN, PYCR1, RETREG1, RSAD2, SARS1, SHTN1,
SLC38A1, SLC7A1, SLC7A7, SPINK2, STC2, TBC1D31, TFF1, TXNIP, WARS1, XBP1, ZDHHC11

Down-regulated or lower (40):
- PRAME (PRAME nuclear receptor transcriptional regulator)
- PDGFC (platelet derived growth factor C)
- CEMIP2 (cell migration inducing hyaluronidase 2)
- NRP1 (neuropilin 1)
- NFIB (nuclear factor I B)
- SPARC (secreted protein acidic and cysteine rich)
- CAV2 (caveolin 2)
- CYP1B1 (cytochrome P450 family 1 subfamily B member 1)
- CAV1 (caveolin 1)
- CFI (complement factor I)
- ENDOD1 (endonuclease domain containing 1)
- SKAP2 (src kinase associated phosphoprotein 2)
- LAMP5 (lysosome associated membrane protein 5)
- GBE1 (1,4-alpha-glucan branching enzyme 1)
- RPS5 (ribosomal protein S5)
- SFTPA2 (surfactant protein A2)
- PEG10 (paternally expressed 10)
- EDNRB (endothelin receptor type B)
- HLA-DPA1 (major histocompatibility complex, class II, DP alpha 1)
- HLA-DRB1 (major histocompatibility complex, class II, DR beta 1)
- MAN1A1 (mannosidase alpha class 1A member 1)
- MAGEA3 (MAGE family member A3)
- LCN2 (lipocalin 2)
- LPL (lipoprotein lipase)
- ALDOC (aldolase, fructose-bisphosphate C)
- IL17RB (interleukin 17 receptor B)
- GGH (gamma-glutamyl hydrolase)
- CRYBG1 (crystallin beta-gamma domain containing 1)
- CADM1 (cell adhesion molecule 1)
- CD59 (CD59 molecule (CD59 blood group))
- C7 (complement C7)
- FAM162A (family with sequence similarity 162 member A)
- MAP4K4 (mitogen-activated protein kinase kinase kinase kinase 4)
- ASPH (aspartate beta-hydroxylase)
- CXCL6 (C-X-C motif chemokine ligand 6)
- MAGEA6 (MAGE family member A6)
- MOK (MOK protein kinase)
- TM4SF1 (transmembrane 4 L six family member 1)
- HLA-DRA (major histocompatibility complex, class II, DR alpha)
- FABP7 (fatty acid binding protein 7)
